# CPC009 MCF7 6H-BRD-A16820783-10.0

Organism: Homo sapiens
Source: Enrichr library LINCS L1000 Chem Pert
Set type: genes differentially expressed after treatment with a drug or compound
Resource: https://clue.io/

Up-regulated or higher (32):
ITGA4 HDC CCZ1 ZXDB CCT8L2 ATXN10 TBC1D1 IREB2 ZSWIM1 CDC14B HLA-DRA ABCF2 RAB3GAP2 ZWILCH ZSCAN2 ZWINT APMAP CARMIL1 B9D2 CCR1 ZNF821 CAMSAP1 CLDN7 REX1BD MTCL1
DNAJC22 ZNF83 TMEM230 IL1R2 ZXDC ADH5 AKT3

Down-regulated or lower (19):
CTSD, CNOT3, ZNHIT2, RNMT, ASGR1, CNOT8, RAB31, ZNF783, CSNK1E, HOXD10, ZMIZ1, BAHD1, TUBB6, SPEN, ZSCAN12, HNRNPDL, PCLAF, IPO13, DRAP1
